Organism: Homo sapiens
Source: Enrichr library LINCS L1000 Chem Pert
Set type: genes differentially expressed after treatment with a drug or compound
Resource: https://clue.io/

Up-regulated or higher (153):
AAMDC, ACKR3, ADH1B, AGT, ALB, ALDH6A1, AMFR, ANGPTL2, APOB, APOM, AQP1, ASAP2, ASPN, ATF3, BLNK, BSG, C1orf54, CADM1, CAP2, CAPG, CBS, CCL20, CD44, CDC42, CDKN1C,
CDKN2A, CFB, CFI, CHI3L1, CKB, CLIC3, CLU, COL11A1, COL6A1, CPE, CREB1, CREB3L2, CXADR, CYBRD1, DDR2, DKK3, DSG2, EGR1, EIF5A, EMP1, ENPP2, ERAP1, FAM107A, FBLN1, FEZ1,
FHL1, FN1, FOLR1, FTH1, G0S2, GAGE3, GATAD1, GOLIM4, GPC3, GPM6A, GPM6B, GPNMB, GPX3, GRIA2, GSTM3, GUCY1A1, GUK1, HLA-DPB1, HTRA1, IDO1, IFITM1, IFITM3, IGFBP5, IL1B, JAM2,
KCNMA1, KDM4B, KIT, KNG1, LAMP2, LMO4, LOC100505650, LRRC15, LRRC17, MAN2A1, MAN2B1, MAOA, MEIS1, MXRA7, NDRG1, NGRN, NPTX2, NYNRIN, ODC1, OPTN, ORM1, PAK1, PCK1, PDE4DIP, PEG3,
PLS3, PLVAP, PRDX2, PRKCI, PRSS21, PTGS1, RBP4, RNF130, RPS5, S100A1, SCD, SDC2, SELENOP, SERPINA1, SERPINA3, SERPINA6, SERPINE1, SERPINF1, SERPINI1, SH3YL1, SLC38A1, SMARCA4, SNHG32, SOD2, SORT1,
SPINT1, SPON1, SPRY1, SSR4, STC1, STXBP2, SULF1, TCF4, TCTN1, TF, THBS2, THY1, TIMP3, TKTL1, TMPRSS3, TMSB15A, TP53TG1, TRPS1, TTC3, TTC39A, UQCR11, VEGFB, WLS, XIST, ZBED2,
ZNF331, ZNF91, ZSCAN18

Down-regulated or lower (110):
LXN, KRT15, HMGCS1, GPX2, CSE1L, PTGES, USP22, SERPINB9, JMJD6, GCLM, HSPH1, DDX10, DNAJA1, POU2AF1, ID2, RRS1, ALDH3A1, DDX3X, POLE2, DKK1, MARCKS, SERPINB5, LY6D, FASTKD5, TFAP2C,
OPN3, H2AX, DNAJB1, IGFBP4, TSPYL5, PMP22, GLOD4, GINS1, MLPH, SUPT16H, KIF14, MALL, KPNB1, MYBPC1, MTUS1, METTL3, ADGRG2, SFN, NRIP1, RET, AURKA, CASP7, PIP4K2B, CDC25B, S100A7,
FA2H, RAE1, UBE2C, MSH6, CLTC, VCAN, EDNRB, RARRES1, RPP25, TIMM9, SRSF3, CHORDC1, CEACAM5, SYNCRIP, PLAC8, MRPS2, HSPA8, MYC, TBC1D4, LASP1, NOP56, ILF3, CCNA2, S100P, TCN1,
ATP1B1, SPINK5, CXCL14, CCNB2, PCNA, AKR1B10, GRWD1, B4GALT5, CALML5, CDH3, IRS2, SNRPD1, MRPS12, SERPINB4, SERPINB3, HSPA1A, BLMH, DDIT4, GSPT2, SLC16A3, PRKCA, TSKU, CEACAM6, TARP, TLE1,
VCP, HMOX1, PDE4B, SPTBN1, SACS, RGS2, AMD1, PSMD12, CDK1, MARCKSL1

Gene set: LJP008 A549 24H-CGP-60474-10
